Organism: Homo sapiens
Source: Harmonizome dataset LINCS L1000 CMAP Chemical Perturbation Consensus Signatures
Set type: small molecule perturbation
Association: gene-small molecule associations by differential expression of gene following small molecule perturbation
Measurement: gene expression by L1000 assay

Increased expression (2):
ALDOC, GCDH

Set: apicidin
